Organism: Homo sapiens
Source: Harmonizome dataset LINCS L1000 CMAP CRISPR Knockout Consensus Signatures
Set type: gene perturbation
Association: gene-gene associations by differential expression of gene A following perturbation of gene B
Measurement: gene expression by L1000 assay

Increased expression (250):
DIPK1A COQ8A SIRT3 TM4SF1 MT1X MT1E IFIT1 CD9 ALCAM MT1HL1 KRT14 TRIM22 CEMIP TNNT1 MT1H SPOCK1 MT1G CLIC3 IGFBP6 RPS4Y1 VSNL1 INHBA MT2A AGT EIF1AY
MT1F KRT5 IRF7 SERPINB2 GABRP ECM1 SPARC SCGB2A1 AREG HOPX SNAP25 COL11A1 S100A7 TPM2 TICAM1 IFI27 CRYAB LTF RCAN1 ISG20 ACTA2 FLRT3 CTSB EPS8L2 CFB
NEBL DNAJC12 S100A8 BLNK ACAT1 GNAS PHYH VTCN1 EFNA1 H2AC6 ATP6V0E2 SMAD3 CD59 CLNS1A GPRC5A SERPINA3 DNAJC6 MXRA7 PPA1 EFEMP1 GPX1 IFI6 USP18 IFITM2 ZBTB18
LRIG1 KLK10 MME KCNJ16 ALDH5A1 SLC1A1 EREG MAP1LC3B SERPINA5 ADK NFATC3 IRF6 HERC6 HMOX1 TJP2 WASHC4 CLDN3 EEF1A2 DSP IFITM1 CCN2 KDM5D PAK1 SCPEP1 PITX3
ZNF277 TUBB2A PNPLA2 SUGCT CDKN1A THBS2 PUF60 SLPI RGCC TNNC1 MYB NFIB DIO1 IFIT3 NVL ZIC1 S100A14 SPRR3 TRIP10 PDCD4 TALDO1 ATP6V1A SLC15A2 BTG2 SLC39A14
CHMP1B LAMP3 MSMO1 S100A9 KRT15 TCAP PDLIM2 GLUL SH3YL1 OAT ZNF185 GABARAPL2 BOP1 IFIH1 PI3 ANTXR1 MX1 MNAT1 TSPAN1 GAMT ID3 KRT7 ABAT FPGS GFAP
CHKB CD151 SLC48A1 SCEL RIGI PLIN3 NPC2 RGS4 CST6 IFI44L KLK6 TACSTD2 NEU1 BBOX1 RSAD2 POU2AF1 FAS IFIT5 METRN ZNF195 PLAU BPGM H1-0 CLDN8 CIAO2B
BMERB1 CD58 IFIT2 NDRG4 F3 IFITM3 TAF10 AKTIP CNN2 AOX1 ALB OAS2 RTP4 TNFRSF10B FGF1 XPO7 GLDC MARCKSL1 SELL VAPA CKM OXA1L DNAJB9 CNP NDRG2
SERPINI1 CXCL13 DUOX1 SAMD9 MAP7 PRDX3 CXCL2 BSPRY TNFRSF12A GRINA RHCG PBX3 SORD AQP3 GSTT1 MDH2 CIAO3 TXNDC9 SERPINB8 BAX CXCL1 PLEKHB1 ATP6V1H NT5E GALNT1
CFI TIMM22 KLHL24 DDX3Y MXI1 SP100 RRAGC SMYD3 CTBS CD79A POLR2L PAH C3 MYL1 FDXR YPEL5 ENC1 KLHL41 VEGFC MICAL2 AAMDC PDGFA BPHL HSPB1 GOLGA7

Decreased expression (248):
STK10, SMC1A, BLTP2, AGR2, CLEC2B, TMSB15A, TFF1, FRZB, AKAP12, MEIS2, ACKR3, PRKCB, CASP10, ALDH1A1, TFF3, TRIB2, DCLK1, CHST1, IQGAP2, IL13RA2, C1QB, TNC, KANK2, EZR, CPS1,
HPGD, GNA11, SLC6A8, TBL1X, COL6A2, DMBT1, TSPYL5, MS4A4A, PBX1, FGL2, NIBAN1, DCHS1, ROBO1, C1QA, FOXF1, C2CD5, HERC2, PIR, DEFA5, CHRDL1, EPCAM, NTS, ENO2, DAAM2, SRPRA,
TSPAN13, CDCA4, ENPEP, ATP5ME, KIF18B, PLEKHA5, DAPK1, FABP6, FCGRT, NUSAP1, PRUNE2, PLCB1, CLGN, FCGBP, MEF2C, USP7, CA12, MAGEA3, SPINT2, EPS8, LAMA4, PDE10A, COL15A1, TBXAS1, MFAP4,
CD36, OGDH, SH3BGRL, SPAG5, NADK, KIF20A, CLEC3B, SLC39A8, FOXD1, EYA1, SAMSN1, PLTP, LGALS13, EFNB2, MID1, THBS4, ADGRG2, RUFY2, CD300A, DNAJA3, MECOM, VSIG4, NDN, HSPB8, TMEM45A,
TNS3, TCN1, ARPP19, PLEK, TPBG, RCAN2, MEOX2, ZNF423, ZBTB20, CD163, PLXDC1, CLCA1, ADGRF5, OLFM1, ZNF160, TNFAIP2, IRS2, FCGR2A, ANKS1A, PRDX2, TNFSF10, HMGN5, RXRA, RUNX3, NCAM1,
SPRY1, GPC3, OIP5, ARGLU1, APOLD1, SLIT2, RNF130, RNASE1, RGS5, ITM2A, SIGLEC1, IL10RA, GALNT6, TPSAB1, NPTX2, GAREM1, NDNF, FBXW12, MAN2A1, CNPY3, SEC16A, VPS13C, U2AF2, MGLL, MYH11,
TBX2, CXCL9, ALDH1A2, ZNF721, GUCY1A1, SRSF1, SCD, SIDT2, ARNT2, FCER1G, DLK1, NANOG, HOXD1, MYO5C, PCDH17, ZZEF1, LYZ, GZMA, GNAQ, CDK11A, THSD7A, LARS1, FRS2, FOLR2, NCAPG,
PRC1, CHST15, RRM2, UBR4, FZD10, CTDSP2, GNG11, CPM, ATP8A2, PTGS2, CBX5, IDO1, P4HB, ADAMDEC1, PLBD1, ALDH3B2, UCP2, MLPH, NOTCH2NLA, SSX1, JAM3, FBLN1, C1orf174, DHDDS, GRAMD4,
HLA-DQA1, POLA1, MMP2, CD209, TLE1, CCL4, FOSB, MPPED2, COL21A1, SLC7A7, PER3, P2RY14, FXYD6, MYO1F, TNIK, ABCG2, GAL, SLC35E2B, MAPK13, AHR, CASP1, FOXF2, ELOB, PRRC2C, REG1B,
LDB2, SLTM, COPS7A, ZMIZ1, TBC1D16, MAPKAPK5, IRAK3, CP, BCHE, VWF, PURA, ITK, PLCB3, TYMP, LYVE1, AHNAK2, FBXL5, SETBP1, ITGB4, HSD17B2, ANP32B, MED1, DEFA6

Set: IL23A
interleukin 23, alpha subunit p19. This gene encodes a subunit of the heterodimeric cytokine interleukin 23 (IL23). IL23 is composed of this protein and the p40 subunit of interleukin 12 (IL12B). The receptor of IL23 is formed by the beta 1 subunit of IL12 (IL12RB1) and an IL23 specific subunit, IL23R. Both IL23 and IL12 can activate the transcription activator STAT4, and stimulate the production of interferon-gamma (IFNG). In contrast to IL12, which acts mainly on naive CD4(+) T cells, IL23 preferentially acts on memory CD4(+) T cells. [provided by RefSeq, Jul 2008] (NCBI Entrez Gene Database, 51561)
Link: https://ncbi.nlm.nih.gov/gene/51561
